Organism: Homo sapiens
Source: Harmonizome dataset CM4AI KOLF21J CRISPRi Gene Perturbation Atlas
Set type: gene perturbation
Association: gene-gene perturbation associations by differential expression of gene A following perturbation of gene B
Measurement: gene expression by RNA-seq

Increased expression (224):
FNDC8, ADAM29, B3GNT9, CYP3A43, KCNE1, TRIM73, PTGER1, SERPINA5, MUC16, CALHM2, WDR87, KCNS1, CD5, ABHD1, TUBA4B, NT5C1A, PPDPFL, IRX4, PRSS22, VWC2L, PNLDC1, FGF9, ART4, SLC2A2, CPLX1,
RASA4B, KIAA1755, GJB5, OLIG3, METTL21C, CELA3B, PDYN, SLC35G5, TM4SF1, OSGIN1, CLEC19A, PNMA5, DDN, GRIN2C, SCNN1G, CHRNB3, ATOH8, PRDM12, LGALS4, GNRHR, PRSS36, TSHZ1, SLC28A3, UBA7, C1orf141,
NOTUM, FHL5, REN, GNAT3, MYCT1, MUC1, CATSPERH, TTR, CNTN6, LRTM3, PNPLA1, ARMC12, CCR4, KLRF2, RUNX3, REC114, SLC25A2, CEACAM8, C17orf113, CD8B2, SERTM2, DNAI7, H2BC1, ALDOB, AVPR1B,
PNLIPRP1, KRT81, MYH15, ADGRG1, RNF17, NAPSA, VTN, FAM167B, AKR7L, MS4A4E, TXNDC2, FGL2, MUC6, ZNF98, OR2A1, TLR5, NHLRC4, NHLRC1, ZIC4, CLIP4, PCDHA8, SLFN14, ACTL10, LIPM, CRB1,
FAM81B, PRSS37, CERKL, TRIM7, ERICH3, PLSCR2, GAL3ST2, MATN2, APOF, DES, NOTCH4, ZMYND15, ANKRD62, KCNK4, IL12A, IHH, OR4D10, TBC1D28, ERP27, FATE1, ETNPPL, B4GALNT2, PIP, KLK3, SST,
CYP24A1, CATIP, KLK14, LRRC36, THBD, SEC14L3, GPR61, CCDC27, GABRR1, TRIM50, HKDC1, GLOD5, TMPPE, PLGLB1, NUTM2A, MAGEA12, TWIST1, MZB1, NLRP9, VMO1, WFDC11, RASGRF2, CCDC170, OR52N2, SLX1B,
C10orf105, TICAM1, ASCL2, SNTN, MOBP, TSPAN19, NRGN, SNAI2, POTEI, OR6B1, NLRP14, APOL3, VWC2, FRZB, CXXC1, SLC45A1, BRDT, ARHGEF19, ZNF157, PRICKLE3, BDNF, RGS20, TNNC1, ATP6V0D1, MN1,
USP11, TMC1, SFRP4, PSTPIP1, ALX4, CD74, SLC1A2, MAPK8IP2, QSOX2, TUFT1, PEX12, DTX3, ARMCX5-GPRASP2, DENND11, ATPAF2, USP8, PARN, KDELR3, NSMAF, DAB1, COA6, NLGN3, NEXMIF, GPR146, ALPK1,
SLC34A2, ANPEP, PLCXD3, HORMAD2, TRAPPC2L, PDIK1L, ZNF316, DEPDC5, TNS3, SMAD2, CEP76, DCAF16, MANEA, MICOS13, RBM25, PYGO1, JPH1, ZNF792, BLOC1S3, MINDY2, AP3S1, RPGR, INO80C, PKD2L2

Decreased expression (117):
- KLK8 (kallikrein related peptidase 8)
- PRSS50 (serine protease 50)
- MGARP (mitochondria localized glutamic acid rich protein)
- LRG1 (leucine rich alpha-2-glycoprotein 1)
- RSPH6A (radial spoke head 6 homolog A)
- TNFRSF13B (TNF receptor superfamily member 13B)
- LCN2 (lipocalin 2)
- RASL10A (RAS like family 10 member A)
- HPD (4-hydroxyphenylpyruvate dioxygenase)
- TNS4 (tensin 4)
- PRR29 (proline rich 29)
- ZKSCAN4 (zinc finger with KRAB and SCAN domains 4)
- ACKR3 (atypical chemokine receptor 3)
- SAR1A (secretion associated Ras related GTPase 1A)
- SSUH2 (ssu-2 homolog)
- MMP19 (matrix metallopeptidase 19)
- GGPS1 (geranylgeranyl diphosphate synthase 1)
- ARHGEF25 (Rho guanine nucleotide exchange factor 25)
- VIL1 (villin 1)
- SBK2 (SH3 domain binding kinase family member 2)
- THOP1 (thimet oligopeptidase 1)
- UPK1B (uroplakin 1B)
- LHX2 (LIM homeobox 2)
- PLB1 (phospholipase B1)
- PIRT (phosphoinositide interacting regulator of transient receptor potential channels)
- STX19 (syntaxin 19)
- ALX3 (ALX homeobox 3)
- CLDN14 (claudin 14)
- SKIC2 (SKI2 subunit of superkiller complex)
- KASH5 (KASH domain containing 5)
- ADGRD1 (adhesion G protein-coupled receptor D1)
- B4GALNT1 (beta-1,4-N-acetyl-galactosaminyltransferase 1)
- TNFRSF18 (TNF receptor superfamily member 18)
- OR2AG2 (olfactory receptor family 2 subfamily AG member 2)
- ABCB1 (ATP binding cassette subfamily B member 1)
- ACP4 (acid phosphatase 4)
- ZGLP1 (zinc finger GATA like protein 1)
- IAPP (islet amyloid polypeptide)
- PGLYRP1 (peptidoglycan recognition protein 1)
- SRSF7 (serine and arginine rich splicing factor 7)
- DEPDC7 (DEP domain containing 7)
- CEBPD (CCAAT enhancer binding protein delta)
- SESN2 (sestrin 2)
- MXD3 (MAX dimerization protein 3)
- CRMP1 (collapsin response mediator protein 1)
- KLRD1 (killer cell lectin like receptor D1)
- DNAJC7 (DnaJ heat shock protein family (Hsp40) member C7)
- PCGF2 (polycomb group ring finger 2)
- GREB1 (growth regulating estrogen receptor binding 1)
- LMNA (lamin A/C)
- KCNMA1 (potassium calcium-activated channel subfamily M alpha 1)
- RAB5B (RAB5B, member RAS oncogene family)
- ZNF551 (zinc finger protein 551)
- GRINA (glutamate ionotropic receptor NMDA type subunit associated protein 1)
- ZNF442 (zinc finger protein 442)
- ITIH4 (inter-alpha-trypsin inhibitor heavy chain 4)
- LRCH4 (leucine rich repeats and calponin homology domain containing 4)
- C20orf96 (chromosome 20 open reading frame 96)
- PAFAH2 (platelet activating factor acetylhydrolase 2)
- PPP1R9B (protein phosphatase 1 regulatory subunit 9B)
- FAM151B (family with sequence similarity 151 member B)
- ZMAT5 (zinc finger matrin-type 5)
- IQSEC1 (IQ motif and Sec7 domain ArfGEF 1)
- EPHA2 (EPH receptor A2)
- PSAP (prosaposin)
- TTLL3 (tubulin tyrosine ligase like 3)
- RASL12 (RAS like family 12)
- MXD4 (MAX dimerization protein 4)
- RPS24 (ribosomal protein S24)
- TM7SF3 (transmembrane 7 superfamily member 3)
- ZSWIM1 (zinc finger SWIM-type containing 1)
- RNF222 (ring finger protein 222)
- PTPRJ (protein tyrosine phosphatase receptor type J)
- ZAN (zonadhesin)
- PROM2 (prominin 2)
- NIPAL1 (NIPA like domain containing 1)
- AHSA1 (activator of HSP90 ATPase activity 1)
- EPHA1 (EPH receptor A1)
- MSN (moesin)
- CNKSR2 (connector enhancer of kinase suppressor of Ras 2)
- SLC35B2 (solute carrier family 35 member B2)
- BTAF1 (B-TFIID TATA-box binding protein associated factor 1)
- ZNF85 (zinc finger protein 85)
- RND3 (Rho family GTPase 3)
- DCAKD (dephospho-CoA kinase domain containing)
- ALOX12B (arachidonate 12-lipoxygenase, 12R type)
- ATP6V0A4 (ATPase H+ transporting V0 subunit a4)
- HYLS1 (HYLS1 centriolar and ciliogenesis associated)
- RHOT2 (ras homolog family member T2)
- ZNF268 (zinc finger protein 268)
- ANKRD11 (ankyrin repeat domain 11)
- LIF (LIF interleukin 6 family cytokine)
- POU5F2 (POU domain class 5, transcription factor 2)
- IKZF3 (IKAROS family zinc finger 3)
- PAG1 (phosphoprotein membrane anchor with glycosphingolipid microdomains 1)
- CALY (calcyon neuron specific vesicular protein)
- NUTM1 (NUT midline carcinoma family member 1)
- SYNPO2L (synaptopodin 2 like)
- GATD1 (glutamine amidotransferase class 1 domain containing 1)
- NOD1 (nucleotide binding oligomerization domain containing 1)
- ZNF430 (zinc finger protein 430)
- RALA (RAS like proto-oncogene A)
- BANF1 (barrier to autointegration nuclear assembly factor 1)
- WDHD1 (WD repeat and HMG-box DNA binding protein 1)
- CD47 (CD47 molecule)
- ARL6IP4 (ARF like GTPase 6 interacting protein 4)
- PRKDC (protein kinase, DNA-activated, catalytic subunit)
- MRPS7 (mitochondrial ribosomal protein S7)
- MAOA (monoamine oxidase A)
- RHOH (ras homolog family member H)
- SH3GL1 (SH3 domain containing GRB2 like 1, endophilin A2)
- POMGNT2 (protein O-linked mannose N-acetylglucosaminyltransferase 2 (beta 1,4-))
- COQ3 (coenzyme Q3, methyltransferase)
- TMCC2 (transmembrane and coiled-coil domain family 2)
- SNPH (syntaphilin)
- TMEM121B (transmembrane protein 121B)
- CHP1 (calcineurin like EF-hand protein 1)

Gene list: ZNF621
zinc finger protein 621 (NCBI Entrez Gene Database, 285268)
